Finasteride_Hs 766T
Homo sapiens, Harmonizome dataset Tahoe Therapeutics Tahoe 100M Perturbation Atlas

Finasteride perturbation in Hs 766T cell line (Tahoe Therapeutics)

Set type: drug perturbation
Association: gene-drug perturbation associations by differential expression of gene following drug perturbation
Measurement: gene expression by RNA-seq

Increased expression (100):
TRIO FLNB MEF2A MTSS1 MYH9 HSP90B1 RAI14 ADAMTS16 KIAA1217 NAMPT BHLHE40 NAV2 ITCH CANX KRT6A MYOF GRB10 CEMIP ESYT2 FTH1 NRIP1 MBNL2 GOLGA4 KRT17 PODXL
RBM39 SUCO ABTB2 RICTOR ARFGEF2 PTPN1 HSP90AB1 TPM3 ANXA2 ANKRD33B OGA GNAI3 BZW1 PLEC ANXA1 PRELID2 ARRDC3 KDM3A KDM6A NPM1 DLG1 SLC6A6 FLNA FNIP1 MSN
ETS1 COPB1 SPAG9 DSCAM RASA3 COPA CUL4B DSTN CALU EMP1 TNIP1 SEC31A GPRC5A SBF2 AHNAK NCOA3 KMT2C PPFIBP1 PHLDB2 TRA2A ACBD3 ARF4 MYO10 NCOR2 KDM7A
FHIP1A SMAD3 KIF16B APP TMEM165 EEF1A1 PMM2 ARHGAP21 RNF19B KLF7 CTNNA1 SQLE POLR2A PTK2 LOXL2 GOLGB1 GARS1 HERC3 NAP1L1 NFATC2 CLU FNDC3B SLMAP CD44 UBA6

Decreased expression (100):
CD55, TIMP3, MT2A, GAPDH, TMSB10, IFITM1, IFITM3, IFI6, DPYD, RPLP1, IGF2, CYB5R3, POTEF, RPLP2, PLAT, SAMD9, PPDPF, FTL, RPS19, DDX60L, FOXP1, HLA-B, RPS21, S100A10, EIF4G3,
SH3BGRL3, MARCKS, ACTN4, IFI27, IGFBP4, SULF2, PALLD, GNAS, MT1X, RPL8, RPS6, RPL32, RPL36, IL1RAPL1, TOP2A, S100A6, RPL34, RIGI, MKI67, IFIT3, TXNRD1, RPS13, DDX60, MT1E, ITGA3,
PRSS23, PKM, RPL35A, MECOM, ID1, PHLDA1, OSMR, IFI44L, CENPF, YWHAB, S100A11, STAT1, CNRIP1, RPS29, RPS8, RPS23, ALCAM, IFI16, RPL19, HSP90AA1, RPL31, LMO7, UQCRB, SOX5, NDRG1,
ZMYND8, CPLANE1, EGR1, RPL36A, LY6E, ACTG1, TNS4, ARPC5, MRPS6, RPS25, MTAP, TXNIP, ATP5F1E, RPL30, MDK, ITGA2, CST3, CDC42BPA, SP100, MEIS2, SYNE2, PFN1, TRIM56, S100A9, RPL35
